CPC017 MCF7 24H-ikk 16-10.0
Homo sapiens, Enrichr library LINCS L1000 Chem Pert

Set type: genes differentially expressed after treatment with a drug or compound
Resource: https://clue.io/

Up-regulated or higher (231):
C5, CARMIL1, ELAVL1, AKR1C2, POU5F1P4, EEF1E1, FOXF1, GFAP, HDAC6, CEP76, CAST, NR0B2, XRCC4, CHN2, KCNN1, ARID1A, EPN2, SPACA9, CXCR4, NAXD, ADH5, AASS, FOXJ2, CAPN10, F11R,
APOC1, CD163, CARD10, CEP68, BACE1, CTRB2, DDX4, DPT, KRT4, CACNA1D, HFE, ACSF2, ALX3, ACVR1, CORIN, CD44, ARHGAP33, BLCAP, ABCA5, PTGES, ABCA6, CCL25, POLR3G, GPC1, CYP2R1,
ATP11B, PPP1CA, SYNRG, AK2, EDEM3, PLS1, GTF2F1, CASP6, ESR1, NOTCH1, DNMT3L, CDC14A, RENBP, ATP2C1, GCLC, APEH, NABP1, HLF, LIMCH1, ENSA, CLU, COLGALT2, FAAP100, IFT122, TRAPPC3,
ACOX3, PRG4, ALOX5AP, LSM14A, REEP5, PRPF18, CNPY2, HBS1L, CFH, AURKA, PRDM5, CA4, CHMP1B, CAP1, ABCA4, TBC1D1, SYNGR3, IER3, AQP1, PTPRC, CXCL11, TANC2, CRISP1, TP53, APPBP2,
CDC42EP4, GDI2, CRBN, CLN8, AMACR, DLEC1, PMM2, NUP62, MARK1, GCAT, GAPDH, CAPG, PSRC1, NR0B1, GTF2H3, GTF3C2, MBNL1, CACNA2D3, EP400, ZWINT, CNKSR1, ANXA2P1, H2BC8, HLA-F-AS1, DGUOK,
C2CD2L, DBH, PLPP1, CREB1, RTCB, EPHX2, PKP3, ATXN10, CCDC22, DPM2, UTP14A, PAX4, CBFA2T2, ADCYAP1, LMO4, AKR1B1, ASIC2, CCR9, MPIG6B, PLCE1, PTGDR, EDN1, DNAJC6, RASGRF1, GUCY1B2,
ATXN2L, ENDOU, IL22RA1, HTR5A, CLDN7, GRN, MIA2, DKFZP434A062, CEP72, ITCH, GNAT3, PSMA7, GAR1, MTCL1, FSCN1, DSG2, ATP2B1, CCDC144A, STIMATE, PRAF2, TCP10L3, GUCY1B1, KCNJ3, HNRNPH2, GCFC2,
NEU2, PTPN12, BIRC2, CACYBP, ARHGAP22, CDKN2D, ASMTL, PRKAG2, RAB21, ITGB5, CTNNAL1, PPIL2, VWA7, B9D2, KCNJ12, OSGIN1, COL1A1, CDC40, ALG12, ITGA2B, ARID4B, REEP4, LAMB1, CPD, ARHGAP35,
CLN5, ACTG1, ADAR, TLCD3A, ARHGEF3, IPO9, CCND1, ARHGAP19, AKT1, DLGAP4, GRM1, TALDO1, DCK, JPT2, DBI, RBM6, CSF2RA, CNPPD1, CAPRIN1, ANKRA2, NKAPD1, FAIM, EN1, NOP14-AS1, IQGAP1,
CKLF, XK, ZC3H7B, RPA2, GOLGA2, BHLHE40

Down-regulated or lower (143):
AAGAB, AASDHPPT, ABCB6, ABHD2, ACKR4, ACTR5, ADAM12, ADAM3A, ADAM5, ADCY1, ADGRB3, ADGRE3, ADI1, AFM, AKAP13, ALAD, ALDH6A1, AMD1, AMH, ANKRD13C-DT, ANXA2P3, AOAH, APP, ARID4B, ARIH2,
ARL1, ARNT, ASB1, ASB4, ATP6V0A2, ATP6V0E1, ATP6V1D, BAHD1, BCAP29, BCL6, BCLAF1, BID, BOP1, C22orf31, C6orf62, CACNG1, CACNG2, CADM3, CALM3, CAMSAP1, CAPN2, CAPZB, CASP3, CASQ2, CCNC,
CCT5, CD27, CD7, CDC25A, CDC6, CDK10, CENPN, CHD3, CHRNA4, CIAO3, CLEC5A, CLSTN1, CNOT4, CNTNAP1, COLEC11, COPB2, CPNE3, CRB1, CYP1A1, DAXX, DCAF8, DEGS1, DHRS7B, DHX32, DLK2,
DNAJC4, DPY19L1, DUSP7, EFCAB14, EIF4A1, ERG28, FBN2, FBRS, FGFR1, FGFR2, FLAD1, FLJ11292, FN1, FOXG1, FXR1, GABPB1, GABRG2, GFI1B, GFPT1, GNAI3, GNRHR, GPR37L1, GPRC5B, GUCY1A2, GUK1,
H2AC11, H3C11, HADHA, HFE, HGF, HNRNPL, HYOU1, IFRD2, IKBKE, ISL1, KIAA0753, KIFBP, LBR, LHX1, LRRC41, MAPK13, MROH9, NR2F6, NUSAP1, OPTN, OXCT1, PAICS, PHGDH, PIGB, PLXND1,
PMS2P1, POLG2, PRSS23, PTPRC, QPCT, RALA, SATB1, SHB, SHLD2, ST3GAL5, STAT5B, SYNE2, TAF7L, TARBP1, TGFBR2, TIMM17B, ZC2HC1C, ZMYM2
